OBI1
Homo sapiens, CM4AI KOLF21J CRISPRi Gene Perturbation Atlas, Harmonizome

Up-regulated genes (264):
A3GALT2, ACTL10, ADAM20, ADCK5, ADH1A, ADTRP, AGO2, AKR7A3, ALAS1, ALPK3, ALS2, APOD, ARMC12, ATP1A2, AURKC, B4GALNT1, BHLHE41, BMPR1A, BNC1, BTN3A3, C11orf86, C12orf57, C16orf78, C22orf42, C3orf80,
C6orf163, CACNG1, CALN1, CAMK1, CAPN2, CASS4, CCER2, CD53, CD70, CHID1, CIITA, CLDN14, CLEC20A, CMTM5, COPS7A, CTRB1, CX3CL1, CYP2C18, CYP3A43, CYP4F12, DAAM1, DHH, DOK7, DPCD, DYNAP,
EBF3, EDA2R, EFCC1, ELOVL3, ENOX2, EPOP, EPX, ESPNL, FAM153A, FAM181B, FASTKD3, FCGR2A, FGFR2, FIBIN, FKBP11, FMO2, FOXA2, FRG2C, FZD1, GABRA6, GABRB1, GALC, GBX2, GDNF, GDPD4,
GGACT, GGT6, GHRH, GLCCI1, GOLGA6L7, GOLGA8J, GOLIM4, GPR4, GPR83, GRIN1, GRIN2B, GRIN3B, GSDME, GSTT2, GTF2A1L, GTSE1, GUCA1A, GUCY2F, HAS1, HAVCR1, HCRTR1, HES4, HHAT, HRH4, HSPB7,
HTR6, IFI6, IFITM10, ILDR2, ILRUN, IQCN, ITGB3, KCTD9, KLB, KLK12, KLRK1, LARP4B, LHX2, LHX9, LMO2, LRRFIP1, LRRTM2, LVRN, LY86, LYRM7, M6PR, MAGEA11, MAP1LC3C, MAP3K19, MAP3K6,
MAPK4, MATCAP2, MGAM2, MIP, MMP15, MS4A1, MSR1, MST1, MUC6, MUCL1, MUSK, MYCL, NAT2, NDST4, NPBWR1, NPFFR1, NPIPA8, NPIPB9, NRF1, NRN1, NT5DC4, NXNL2, OR10G3, OR14A16, OR1C1,
OR4D2, OR9Q1, P2RX7, PARD3, PARP3, PCDHB13, PCDHGA8, PEAR1, PHACTR2, PHOSPHO1, PIAS4, PKD2L1, PLEK2, PLEKHG1, PLEKHG4, PLK5, PLN, POC1B-DUSP6, PON3, POTEF, PRM1, PRSS53, PSD4, PTGER3, PTGIR,
PTGS1, PTPN14, QRSL1, R3HDML, RAB3IL1, RASSF10, REN, RERGL, RGPD5, RGSL1, RHOT2, RIN1, RNF183, RUMY3, RUNX3, S100P, SAMD11, SASH1, SCNN1A, SCNN1D, SEMA4C, SERTM2, SGIP1, SH3TC2, SLC22A13,
SLC29A2, SLC2A7, SLC38A12, SLC38A3, SLC49A3, SLC66A3, SLC6A2, SLC9A3, SMARCD3, SMIM36, SMLR1, SOWAHB, SPEF1, SPMIP3, SPMIP9, SSMEM1, STAU2, STK10, SYT15B, SYTL4, TAS2R30, TBX10, TCEA3, TDRD12, TEKT5,
TENM3, TEX13A, TEX29, TEX53, TGM6, THEM6, THSD8, TLX2, TMEM100, TMEM86A, TMSB15B, TNN, TRIM15, TRPM1, TUBB1, TULP1, TXNDC2, UCP3, UNC93A, VEGFD, VTI1B, VXN, WASHC4, WDR11, WDR37,
WFDC6, XCL1, XKR3, ZC3H12D, ZIC4, ZNF175, ZNF225, ZNF292, ZNF471, ZNF474, ZNF541, ZNF814, ZPBP, ZRANB2
